# Interleukin-1 beta_human_epidermal keratinocytes_GDS2611_ligand:56

Organism: Homo sapiens
Source: Enrichr library Ligand Perturbations from GEO
Set type: genes differentially expressed after treatment with a ligand
Resource: http://www.ncbi.nlm.nih.gov/geo/

Up-regulated or higher (229):
TRIM16, CD24, SPNS2, SPRR4, DHRS9, GDPD3, CYP4F22, ATP6V0C, A2ML1, CTH, ATP12A, PPDPF, SRXN1, HSPA5, GDA, TMSB10, MMP9, CEBPA, GJB6, MANF, ANKRD22, AREG, CTSB, RHCG, SLPI,
GCH1, NME7, RNASEK, AKR1B1, ABCA12, CDV3, PAM, ACTN4, CKAP4, YWHAQ, SPRR3, OASL, SLC7A5, CARD18, SH3BGRL3, S100A7, AKR1C3, UGCG, S100A11, SPINK5, TGM1, AP2S1, CRCT1, SPRR2C, C1orf116,
ADIPOR2, CDSN, IER3, HSPB1, PSMB6, PCBP1, GGH, S100A9, PPIF, SPINK6, DHCR24, TSPAN13, GJB2, SERPINB7, SQOR, ATP6V1B2, ARHGEF18, SERPINB3, LCE3D, KLK5, EDF1, YWHAG, IL22RA1, SPRR2G, RPN2,
CLIC3, RNF11, FAU, YWHAZ, S100A16, PPL, ACTB, IER2, PSMA6, HSPB8, ANXA1, KLK11, HPSE, S100P, HSP90AA1, TALDO1, KLK12, LDHB, ATP5F1B, CAP1, CSTB, JMJD7-PLA2G4B, TUBB4B, SHC1, CCL20,
CEBPB, S100A12, CPA4, CITED2, UPP1, ALDOA, GM2A, P4HB, IL36G, EIF4A1, SBSN, TUBA4A, SPINK7, SAA2, RAB5IF, LCN2, ODC1, CALR, SERPINB2, BNIP3L, KRT16, GARS1, IVL, FGFBP1, AKR1C1,
TPRG1L, ELOVL1, PNP, GBA1LP, TNFAIP3, EPHX3, TUBB2A, ANXA3, TMEM123, TUBA1B, ATP1B1, ALOX15B, ARF4, MT-ND2, LAD1, CRABP2, FTL, RNASE7, GLRX, ACTG1, TMEM45B, TUBB3, MAP2, GGCT, SDR9C7,
EIF3CL, ABLIM1, S100A14, SAT1, ZFP36, CNFN, HSPA8, MAP2K3, ALOX12B, ATOSA, IARS1, SPRR2B, NIPAL4, TGM3, WFDC5, PRDX1, PRSS3, SOX7, NLRP10, MANSC1, DEFB4A, FDPS, ME1, SCD, AVPI1,
CTSD, PKM, TNIP1, DUSP6, KRT2, TMEM40, S100A6, TUBB6, SMPD3, AQP5, SDCBP2, FTH1P5, CYB5R2, GLUL, BLVRB, KRT6A, PTGS2, ERH, RAB10, TDP2, RRAGA, KLK7, DEFB1, PLBD1, LY6G6C,
SULT2B1, PRSS8, SERPINB13, CREG1, CES1, KLK10, VSIG10L, JUP, SPRR1A, SERPINB4, CTSC, BZW1, OXSR1, LGALSL, IFFO2, COXFA4L3, LOC100507328, HSPA1A, KLK6, MT-ND6, NLRX1, MLLT11, PSG7, HMGA1, RHOD,
GPX3, KRT17, TMSB4X, BASP1

Down-regulated or lower (371):
COX7A2L, TGM5, PKP1, GRHL3, RPS7, SNHG8, B2M, PGRMC2, ZNF706, ATP6AP1, MDH1, DMKN, APOL3, RPL7A, NEDD8, NOP53, CSRP2, KRT77, SNRPG, HSD11B1, RPLP0P6, CGA, ANXA8, KYAT3, NRDC,
MIR1244-3, NME1, OAT, RPL7, PPM1K, RPLP2, NDUFB9, MRPS21, PTPRO, ASAH1, LOC284023, PPP1R14C, SORD, ALDH2, ABCD3, NAGK, BCAP31, CAV1, RBBP8, KRT78, SMIM14, EEF1G, RPL21, RPS4Y1, SMPDL3A,
RPL35, COX4I1, ITM2B, HMGN3, APEX1, MAL2, RPL3, GSTA4, ATP5MC2, CRNN, DSG3, IL20RB, RARS1, HNRNPA1, PSMG2, AADAC, NPR3, PTTG1, RPL29, BEX3, ATRAID, ID1, UBE2E3, RPS3, RPL8,
CD164, KTN1, LY6D, RPS21, GPR15LG, UBA52, DYNC1I2, BNIPL, SH3BGRL, EXPH5, MMP1, RPL14, CA2, RPS3A, FNIP2, EIF3E, RPL15, CDK2AP1, DCN, PARK7, CTSV, HINT1, RNF128, GPR87, PTDSS1,
LOC100509635, RPL24, PNRC1, DYNC1LI1, GABARAP, JTB, MAFB, SNHG6, RPL27, MORF4L1, CYP2J2, PDHB, DEK, FXYD3, RPL23, CDIPT, CRYZ, SGK1, TMEM14A, MAP1LC3A, RPL26, PNN, ERRFI1, AQP9, RPS25,
CDH1, CCDC3, RPLP0, COMMD8, MT-ND3, RAP1B, RPS4X, GPNMB, PDCD4, MRPS24, RPL13AP6, TSPO, NDUFA12, TXN, RPL13A, AFG3L2, MYCBP2, F2RL1, DEGS1, PSMD4, GSTM3, IGFBP3, SLC2A1, ENDOD1, GSTM2,
COL17A1, RPL36A, RPL12, RPL31, ARL6IP5, MALAT1, RPL5, NDUFB5, SLC31A2, MT-CO3, SNHG19, CHCHD7, CHMP2A, COX5B, FLRT3, TMEM164, AKR7A2, EIF3H, COX6B1, RPL22, EIF4A2, HSDL2, TOMM7, RPL23A, BTG1,
ANXA9, IFI30, RPS11, MGLL, UQCR10, C21orf91, FKBP5, RPS18, NSG1, HLA-A, CRYBG1, MAEA, RPS19, EIF3L, PTMAP5, TOMM6, GTF3C6, CXCL14, RPS6, CYB5R3, SRPK1, HOXA9, RPS29, ALCAM, UFC1,
TMT1A, ISCU, LGALS3, SEM1, CWH43, DYNLT1, CUTA, ID3, GMNN, SACK1C, DANCR, CTNNBIP1, RLIG1, RPS14P3, ATP5PD, CRYAB, MAF, SDC1, ELOB, NUPR1, PSMC5, SH3BGRL2, RPL35A, CAPNS2, CEBPD,
COXFA4, RPS16, SRGAP2C, EIF2D, MGST2, PRR9, UPK1A, PRXL2A, FOXQ1, IGFL2, H3-3B, PRDX6, MTCH2, TGFBI, DAPL1, ROBO1, TOMM20, H1-0, PFDN5, OPN3, RPS5, CCT4, SERPINB12, SOD1, SERPINA12,
RPS27L, FAM8A1, MRPL36, DYNLT3, RAB13, ELL3, TMA7, RPL34, NACA, HEBP2, HSD17B10, MIF, NDUFS2, NDUFS5, OST4, PSAT1, GTF2IP1, HARS1, BLMH, RPL30, ATP6V1F, EIF3G, DSTN, NDUFA1, RPS20,
SNRPD2, TUBA1A, CHMP3, DSC3, ID2, VAMP8, NDEL1, BTG3, EBPL, KRT10-AS1, PIGP, PRPF19, APRT, KRT9, SLC7A8, SLC46A2, BCHE, SPTSSA, RPL32, RNF167, KLF5, ATP6V1A, IGFBP2, PCYOX1, SH3YL1,
SLC39A6, RPL41, RPL28, EEF1B2, ATP10D, TRAPPC8, BIRC2, SLC25A6, RPS9, XG, PLP2, RPL11, PSMB3, TLR2, RPL18AP3, STARD7, DSG1, ATP5F1E, PTPRZ1, PTMA, CYB5A, FGFR3, CDKN2B, MRPS33, GSTM1,
RPL13, VPS51, F3, AADACL2, SSR4, MSMB, LANCL1, C5orf46, PSAPL1, RPL17, RPL4, CAST, ANXA4, IDE, RPS17, PPA1, IL18, FRMD6, TMEM167B, FOLR1, NCOA4, ZFAS1, APOB, CLDN1, PET100,
PON2, SYTL1, KCTD1, STK39, SLURP1, UQCRB, PIGY, HMGN2, TAX1BP3, LGALS7B, UQCRQ, BTF3, PSMA7, RPL10A, TMBIM1, ISL1, NME1-NME2, TXNIP, CAT, RPL36, RPS8

Study: GDS2611
